Gene list: GSE57871 11 V 12 VORINOSTAT HUMAN (part 2 of 2)
Species: Homo sapiens
Database: Enrichr library RummaGEO DrugPerturbations 2025
Study: GSE57871
Set type: genes differentially expressed after treatment with a drug or compound
Resource: https://rummageo.com/

Down-regulated or lower, continued:
ZNF532, LSM7, MTHFD1, PSD4, S100A2, ITGB5, PATZ1, OR10G3, KLHL23, SRSF7, DCPS, NAE1, ZXDB, PHF10, RFXAP, TIPIN, RPF2, ZNF639, CCDC117, EMB, NIP7, NUP188, PER2, GATD1, HACL2,
NCR3LG1, TYMS, CIPC, BCLAF1, SLC29A1, DUSP9, TASOR2, VCAN, SLC12A8, PLEKHG4, FIZ1, RPUSD4, PABPN1, SLC25A24, NUP62, MRPS27, TM4SF18, THAP12, SENP1, ANP32B, TFAP4, RBBP8, CMBL, PIAS2, TRIM65,
UNG, CLUH, STK26, DNAJC5, SMNDC1, PWP1, EIF2S2, TMEM150A, MTA2, MAEA, EIF2S3, DDX54, PGAM4, LONRF1, POLE3, TRAF5, DCTD, RBM10, YARS2, PLK4, VPS35L, OCIAD1, MRPS7, INTS2, SNX9,
RNASEH1, DHX37, ATN1, YDJC, PRDX3, MRPS21, PDIA5, POMZP3, JADE1, LANCL2, SLC25A13, DCLRE1A, TRIP13, DARS2, SINHCAF, UBE2N, CBFB, IFIT5, PRKAR1B, RAP1GAP2, GPATCH4, WDR4, OCRL, PEBP1, MRRF,
DTYMK, NDC1, DCK, PAXIP1, EXOSC8, ADNP, FKBP5, IL27RA, FAR2, ATF5, IARS1, CNOT9, MPZL2, RPS6KA4, NOP16, NASP, SOCS6, SORD, HCFC1, PA2G4, PAICS, MAPKAPK5, PDSS1, GTF3A, GNG11,
NUCKS1, CCDC86, COMTD1, ATXN10, ZNF48, ABLIM1, DBF4, PRG2, BID, OXA1L, UBAC1, BMAL2, SRSF8, PBDC1, QSOX2, CSNK1G2, ARTN, SETD1A, MTAP, AXL, FBL, C11orf58, MARCKSL1, DNAJC14, BRIX1,
ABHD14B, ST6GAL1, SACK1F, DDN, HNRNPF, ZFP36L2, CCDC14, YWHAH, SRSF10, NPM3, E2F3, CTBP1, AKT1S1, FYTTD1, TUBB, MRPS16, CCT6A, LPGAT1, TRIM47, UNK, RAVER2, RELL1, ADPGK, SNUPN, ALDH18A1,
HAUS1, ZNF587B, AGAP3, ABCC2, DDX56, SCRN1, PSRC1, DDX39B, DNA2, TIGD5, ING5, TPO, ASXL1, EPC2, ZFX, LETM1, PEMT, SYNC, USP24, BCL7C, RCC1, CREBBP, RABEP2, NFE2L2, CABLES1,
ANXA3, EEF1A2, DDX39A, DPH2, ASPSCR1, DHX30, RRAD, NPM1, RCC1L, TMT1B, PRR22, SIX5, KBTBD2, EGFR, KDM1A, CFAP20, STX10, PM20D2, SET, PPP1R14B, SCARA3, ZNF614, MARVELD1, MFHAS1, EPOP,
GNL3L, EEF2K, DNAAF2, POM121C, EVA1C, RGS12, DAB2IP, NIFK, TRMT61A, STK35, MRPS15, RNPS1, SRSF2, LRRC59, MVB12B, PDCD2L, UBL4A, NFE2L3, ZNF777, SEMA6B, WTAP, ADRA2C, H2AX, PCGF6, ARHGAP19,
ZMYND11, EIF3E, ADI1, XRCC6, ZNF768, FBXO6, WDR12, DYNC2I2, DBNDD2, ZNF518A, PDCD2, RBM17, ANKH, UXT, MAD2L1, DUSP12, VRK2, USP1, TNS2, EPRS1, CEBPA, SYNE4, PRR5, TFAP2E, PAGR1,
RFC2, MED28, KDF1, SEPTIN9, MSL2, SLC19A1, SMARCD1, CERS2, SPATS2L, GNPDA1, ANO6, NRDE2, KANSL3, ADGRF1, AURKA, SLC5A3, DDAH1, LRIG3, KCTD15, EPCAM, CCAR2, CCDC6, NME1, CSDE1, UBE2G2,
UBE2J1, REPS1, CHLSN, CALD1, THOC6, BRPF3, MYBBP1A, HNRNPK, DYRK2, CCT4, DESI2, KEAP1, PYCR1, SLC17A9, DOCK1, MDFI, FAIM, OGFRL1, HMG20A, ZNF358, RAN, ZNF675, E4F1, DENND11, ZNF496,
NFXL1, ZNF22, CDCA4, PHF5A, TET3, DAZAP2, PLXNB2, ZBTB2, AATF, EEF1AKMT1, ZNF74, TMX3, BAG2, NAP1L1, SLC20A1, KIF22, HSPA14, NSMAF, UTP4, ANKRD44, AK3, RBM8A, MRPL12, MTPN, MRPS34,
CISD2, EIF4E, CCDC138, EWSR1, RNF220, TMED1, CNDP2, CHERP, NCS1, APIP, ZNF142, GLOD4, COPRS, ZIC2, SLTM, BHLHA15, GNL3, SIRT5, HMGB2, IPO5, TMEM178A, DXO, SLC66A2, PNO1, PPP3R1,
TRA2B, MTARC1, MLXIP, TFB2M, MCM6, WRNIP1, CHST7, TMEM33, WDR36, HEATR1, LRP8, ZFP64, TMEM258, KCNK5, RAP1B, NUDT17, GLUL, SENP6, UTP25, YARS1, PNRC2, TRAP1, CSNK2A2, FKBP2, ZNF644,
PEX14, DIS3L, CDK2AP1, RLIG1, TMEM97, PYCR2, ZNF787, DUS3L, DKC1, CSK, CDKN2A, CC2D2A, ABHD10, TOR3A, RABEP1, LYAR, RAB3IL1, NUDT15, HOXB8, NME6, MRPL23, MACROH2A2, XPO4, MRPL15, MTHFD1L,
ZMYM3, SLC35B2, MCM5, ZNF33B, POGLUT3, CAVIN3, MRPL54, TNS3, LDLRAD3, ADSL, POLDIP2, ZNF398, HNRNPAB, NUDT21, RABEPK, CPSF6, SLC39A4, NLE1, SOX4, DDX6, RBM38, PHC2, DDX51, WDR5, ALG1,
TMEM267, PPIL2, PANK1, HIGD2A, RNASE3, EXOSC3, CNOT3, TLK1, MRTO4, FOXM1, URI1, FANCI, PPIH, ZBED1, CCNI, COL27A1, MCMBP, CDK13, CCNB1, TOP1MT, SF3A2, ATPAF1, RAMP1, FCHO1, NOM1,
SLC2A4RG, DMAC2, RBMS2, C1orf216, ANP32A, CHD3, GPT2, SLC25A15, VKORC1L1, NACC2, DIDO1, CHEK2, COQ9, INPP5E, NR1D1, RPP40, BUD13, IFITM2, MGRN1, ODAD2, SLC16A1, SUV39H2, TXNL4A, ENDOG, MYO18A,
ETV4, PTGR2, NALF2, NR1D2, EPHX4, SACK1H, NELFCD, ZDHHC18, EVPL, PARVA, HMGB1, ZFHX4, NDUFB4, IFRD2, CLPTM1L, SCO1, PPIF, EIF5AL1, ABCB10, SPRY4, HDDC2, WEE1, RASSF3, KCTD1, ZNF367,
MAN2A2, ZNF254, INPPL1, RBM3, LRP3, PSIP1, SRMS, CDV3, COPZ1, PCGF1, TMEM123, ZNF335, NAF1, CDK6, MARVELD3, MCRS1, PBX2, SREK1, PLPP2, ZNF696, TNFAIP2, ZNF236, SYMPK, COCH, NAA50,
MALL, EXOSC7, MLLT6, KLHL42, RHOA, SPOP, KXD1, TGIF1, HAS3, ADSS2, G3BP2, RIN3, PES1, POLR3H, ACTL6A, XPOT, SMYD2, CDC42EP1, NEIL2, EXOSC10, CROCC, TIMCC, FASTKD4, XPO5, EREG,
DCTPP1, LIN52, CHD1L, CMTM3, ZC3H4, HSPE1, UCK2, TOMM22, STEAP3, THOC5, POLR3C, VPS36, UBXN8, PIGW, PRDM4, FAM13A, RBM33, MANEA, PSPC1, BUB1B-PAK6, LOXL3, HDGF, FAM171A1, MYBL2, TRRAP,
NDUFS6, ZNF511, MAP3K4, NEK6, NUP35, PRR3, POMK, CUL5, DUSP11, ZNF621, UTP18, FJX1, SUMO2, MTSS2, TIMM44, C1QBP, NHEJ1, MSI1, SPINDOC, OXCT1, NRARP, LRRC8D, DGUOK, MTUS1, PMF1-BGLAP,
CTDSPL, ARMC6, DNAJB12, SLC38A1, MTR, PRKACB, UMPS, SDR39U1, RWDD4, RDH14, ATP11A, CHCHD10, TOR1A, PALS2, RFC3, NONO, MSANTD3, KCTD3, NDST1, LZTS2, ARPC1B, FOXC1, AKAP1, KCNQ4, DENND2D,
PUM3, BTBD6, TELO2, MAPK6, TIA1, GINS3, TMEM52, C1QTNF6, MCM9, HOOK2, DENND1B, SARS2, GTPBP6, HTR7, SUV39H1, RUVBL1, CTBP2, FOCAD, HS6ST2, TEAD4, NT5DC2, TP73, RPIA, H2AZ1, NGRN,
GDNF, NSMCE4A, BUB3, PLEKHG3, REPIN1, MESP1, HR, STRN4, KDSR, E2F4, NSUN4, ZNF207, ABCC4, NACC1, GADD45GIP1, EOGT, LAD1, SOCS3, RTN4R, RMI1, TIMM13, IGF2BP3, MSI2, PARP4, ZNF282,
TOMM40, PITRM1, TBL1X, POLR1G, CCNA2, CEP95, SLC43A3, ELP6, NFKBIA, SH2D4A, MRPS25, TTF2, MRPS18B, ANKS3, SNRPB, PRRC2A, CAV2, E2F5, URB2, PFAS, TMTC4, ZBED5, NADK2, ARID1A, GART,
CRACR2A, PROSER2, QSER1, CDX2, RIOX2, TBL1XR1, RCC2, CHPF, SOX12, MTA1, WDR43, BORA, STMN3, HNRNPA1, HNRNPU, PRR11, THAP4, LRFN1, CD33, MIB2, ZNRF3, DSC3, PLK1, GUF1, SSBP1,
B4GALT2, TMEM94, RAVER1, DCAF1, DPH7, UBE2D3, PRELID3B, TOR4A, TIMM21, YJU2, SYNCRIP, CCNE2, ZNF740, EED, MTERF3, GATA2, DDX5, RANBP3, NFIX, SH3RF1, USP36, SMYD5, THG1L, CCNT2, ENO1,
ZC3H14, AGO2, PROM1, TMEM109, EIF4ENIF1, NOL11, SPIN3, SLC16A9, SLC5A6, CNNM3, AP3M1, KRI1, CNPY3, CARD8, FGF13, MOCOS, PHF23, SNRPD2, BIRC5, FAM76B, SRC, PTPRG, PRPF19, DTD2, ETF1,
RBPJ, NELFA, IRAK1, DHX35, PPP1R8, CTSZ, TGOLN2, GOLPH3, ARHGAP1, RBPMS2, ERLIN1, EIF4A1, DSCC1, SSRP1, SCAF1, INO80D, FAM216A, ICE2, PLAGL2, FXN, TGDS, MAL2, RRP15, HOXA11, IRX4,
IAH1, C12orf43, E2F8, WIZ, PGAM5, RANBP1, RAD17, TTC7B, PRRC1, SMAD1, DMKN, ITPRID2, REV1, KAT8, SCARB2, ZNF414, SETD5, HPRT1, TDG, GRID1, ZNF629, SOX8, PARVB, DNAJC11, HOXB7,
MZT1, FBRSL1, PLD6, DDX11, FKBP4, SFXN1, ATE1, MIX23, ZIC5, WAC, MAP2K7, GEMIN5, NCOA6, DEAF1, SMIM15, HNRNPUL1, PAM16, UBE2C, C6orf132, ZNF689, RIOK1, CNBP, HYI, ANKRD27, POGLUT1,
MRPL19, RACK1, RPL6, TLE5, ZNF148, RANGRF, GFER, MRPL58, SMAD4, C10orf88, ENTR1, ZBTB35, TOE1, TRMU, HDHD5, MZT2A, TSEN15, UBE2L3, GPBP1L1, DUT, TMEM185B, MICALL1, ALDH1A3, DRC8, LIMK1,
ANAPC7, UBQLN2, PHLPP2, WDR90, DNPEP, FBLN1, AHCY, STAG2, POLR2M, SLC29A2, EEF1E1, NOP53, MTRFR, PTGFRN, KPNB1, POLR1H, PPRC1, MBD4, PHF2, LTAP1, ERVMER34-1, WDR3, AP1AR, ZC3H7B, SYK,
N4BP2, GRHL2, PPP4R3A, DAZAP1, PCBP1, VSNL1, DPP7, NCBP3, CIAPIN1, SMIM44, SRRM2, CBX3, POLR3K, DNAJC7, PARP14, ZPR1, TMEM165, XXYLT1, MARVELD2, TIMELESS, PTPN9, IFNGR2, WSB2, HNRNPL, POLR1B,
MRPL16, EIF3B, POLR3B, USP46, TUBA1B, EIF1AX, CIBAR1, ZNF618, ABHD17C, AGPAT5, USP39, ZNF286A, TXNDC5, PPP5C, ZMYND8, SCAMP4, TSR1, RTL6, MAPK12, METTL1, MED12, GTF2I, ARHGAP4, PFKL, SPTBN2,
KAT6B, CALHM2, PTBP1, ITPRIPL1, PHKA2, HOXA10, NR2F1, ZMPSTE24, RFX7, RAB43, UQCC6, WDR75, LSM12, MBIP, TMPRSS4, SMAD3, AFG3L2, PHB2, SRSF3, WDR13, C1orf35, TWNK, FAM193A, DCP2, MEX3A,
EARS2, TGFBR2, ARL6IP4, KAT7, SETD1B, SREK1IP1, CBFA2T3, NUP54, AMPD3, NACA, PDCL3, PRRC2B, U2AF2, TLK2, BUB1B, CPSF2, TMEM51, RSAD1, GNB1, TFCP2, SEMA4C, TCF25, GBE1, AK4, BTN3A3,
P3H3, TMA16, WDR18, SLC7A2, VPS52, ESD, HIPK3, SERPINH1, XPO1, CLPP, BRI3BP, ZNF628, SLC25A6, LRRC8A, CBX1, PBK, ZNF33A, DIAPH1, RPRD2, AASDHPPT, HECTD1, TMEM216, TGIF2, NHP2, MALT1,
AEBP2, PAN3, MCM10, SPG21, PANX1, KLK6, STING1, U2SURP, GATAD2A, RSL24D1, MLLT10, ATP5F1A, PKN2, C8orf33, USF2, TENT4A, MAZ, RNF166, RAB4A, EMP2, RNF149, NR2C2AP, TNFRSF18, HNRNPA3, KHSRP,
TCHP, ZNF85, LSM14A, PRMT6, CCNL1, RHOD, CCDC85C, UBIAD1, SSBP4, NOP58, RBM22, ECPAS, HMGA2, POLD3, IVD, ZNF827, HYLS1, INTS14, DARS1, CTPS1, CAPN15, CARM1, BCL7A, TLNRD1, SPAG7,
DEGS1, GLS2, RSL1D1, TRIM7, SUPT16H, MAPK13, INTS3, MRPL48, LTBR, MLST8, TTLL12, UBTD2, AMMECR1, PRMT3, EEF1AKMT2, GNAQ, RINL, PCBD1, SAFB, BTBD1, GMPS, TXNDC15, TRMT5, ZFP62, PNPT1,
HNRNPH3, RPS10-NUDT3, RAB17, RTL8A, EIF4G1, PGAP4, PDCD7, MRPS2, PKNOX1, DPEP3, SMG5, DCTN4, PIM3, GORASP2, CYP24A1, SFPQ, RYK, SIAH1, ARRDC2, RAP2B, PRR12, P3H4, EHF, PNISR, MCCC2,
YAP1, PUS7, APEX1, THOC1, ERBB2, KCTD2, PIMREG, LZIC, UBE2Q2, P2RX5, PRPF39, CUL4A, SMOX, TMEM39A, RHNO1, SEH1L, OSMR, POGK, SIX4, L3MBTL2, PKN3, SMARCC1, KDM2B, NOL9, MEIS2,
ISCA1, BOK, MCM7, PHLDB2, FOXA3, NUP85, PAIP1, ZCCHC3, SAC3D1, PTCD3, PKP3, ASPNAT, PUM2, TDP1, ATP9A, SETD7, KLF16, B4GALT3, TP53, ZBTB14, LRRC41, HNRNPC, LSM6, TBC1D30, DOT1L,
FOXK2, RNF43, WTIP, RCHY1, VAV1, NFIB, IL17RB, PALD1, SLC25A26, SCAF11, PRPF38B, MKX, HSPA9, TAPT1, ZNF428, NFKB1, CAV1, LIN9, SLC35F2, GPD2, DIMT1, PPID, PUS1, CISD3, RPL7L1,
MYOF, KISS1R, F12, MRPL9, SRRM1, SNRNP40, LARP1, KRR1, BRD1, MBTD1, SLC9B2, NOP14, LY6E, ZNF704, OGFOD3, MARK2, PPP2R1A, PABPC1, POLR3E, TARS1, RCCD1, RDH13, RBM23, C1orf174, WDR81,
DNAAF5, NUDT3, POLA1, NPEPPS, MRPL11, SLC35D2, CASD1, RCN1, PTPN12, SFXN2, ADGRG6, SRSF1, SF1, METAP1D, SRSF4, RPP25L, TMEM243, IPO7, BICRAL, TMEM39B, SNRPA1, MTFP1, NUP50, HMGN1, FZD6,
JADE2, RBM7, PON2, XPO7, GRPEL2, MAGOHB, MPHOSPH6, TYRO3, UBA2, XRCC5, CTDSP1, NSD1, PALB2, RRN3, RXYLT1, CHST14, USP22, HMGN2, ELF4, ABCE1, QDPR, JPT2, BEX3, PLIN2, ZNF395,
CRTC3, TRIM13, GNPNAT1, FAM120A, CEP20, TMEM18, FOXJ2, POLE2, PDE4B, TAF9B, NME2, NEIL3, RAD21, SMAD2, SHLD2, AGK, NMI, SPCS2, RBBP4, EP400, DCBLD2, STIP1, MYB, NCOA5, TMEM214,
GALP, PHC3, GSPT1, GINS2, BEND3, SLC7A5, RNF138, CNOT7, IL17RA, CYB561, HOMER3, EI24, SH3BP2, USP13, HMBS, MATR3, ARID2, THSD1, HNRNPD, CCT5, SKI, AVEN, TIRAP, ALYREF, HMCN2,
HNRNPDL, MEX3D, NOB1, CDK4, SMIM13, CSNK1D, NOL3, CPNE2, CDC7, KITLG, WDR74, SMAGP, SLC1A3, UBE2E1, FNBP4, ARHGAP18, BLTP2, NT5C3B, SAV1, RNF2, KCNN4, DTX3L, CFLAR, TAF1A, SNX5,
ADCK1, STOML2, COA7, SP3, ARL5A, TMEM268, DHRSX, USP37, EMILIN2, CAMKK2, JPH1, ZC3HAV1, PSAT1, CWC22, SUSD1, RBM39, PTER, CDCA7L, CTSC, CCNE1, CPSF7, QTRT2, TRMT2B, NIPA1, CTPS2,
TAF4B, TMEM121B, ANAPC1, CHST3, VPS37B, SLC25A21, BDH1, TRIM56, CNPY2, TJP2, BTBD7, CRKL, SNU13, UBAP2L, PRCC, WDR82, PRR7, PTOV1, SMG9, UBE2E3, ZCCHC2, NOD1, CTNNB1, ANKLE1, IFNGR1,
MRPL24, COA4, DMAC1, SBNO2, CCDC97, POLR2D, ENOSF1, LARS1, STK25, SND1, EIF4B, RABL6, GTSE1, ADAP2, SLC7A1, COX5B, PSMG4, TMEM184A, PPA2, MTG1, HPS1, SMARCA4, BOD1, ADCY7, BCAR1,
POLR3D, GTF3C6, PTPMT1, COLGALT1, ORMDL1, VSIG10, GPC1, ST20-MTHFS, STK39, TAF15, USP7, CDCA7, RBFA, RNF38, MLPH, ITPRIPL2, SCMH1, ACOD1, TRAF4, TSR3, TMEM201, PRPS2, CHAF1B, KANSL1, FAM217B,
PLEKHN1, LITAF, PCIF1, MCPH1, METTL8, ARF6, LDHB, KANSL2, IVNS1ABP, VPS72, GAR1, MCM3, DELE1, FAM169A, HNRNPR, PMEPA1, TRIB2, TEAD2, RNF217, DUS2, RWDD3, KIF15, FBXO41, MAML1, ATL2,
FADS2, PLEKHJ1, TMBIM4, FRMPD2, TRIM14, NDUFAF4, MCIDAS, ZC3H12C, RGS19, PPAN-P2RY11, MRPL42, ARPP19, FLVCR1, DEK, HOXB4, WNT16, COX20, PLP2, ATXN7L2, RBM12B, ARHGAP21, CCDC59, USP28, GAREM2, CCDC149,
CYP20A1, PAK1IP1, SLC9A3, NME4, TRMT11, MLLT1, SEPHS1, MTHFD2, TSEN34, TBC1D9B, PWP2, CCT3, CUEDC1, URGCP, GTF3C2, MYO19, SLC7A6, MFAP2, PHF19, CKAP4, MMAB, ETS2, NCOR1, TRIB3, UNC13D,
LYN, MMACHC, GALNT14, MYD88, SFXN4, ZNF16, MRM1, AAAS, ZNF574, LPAR1, UBP1, LATS1, TCOF1, JRK, SPCS3, GPCPD1, CHDH, M1AP, SNRPE, DSCAM, CLCF1, TBL2, SHISA8, C1orf122, THUMPD2,
NCBP2, SEPTIN8, SHISA5, VPS4B, EIF4E2, UBTF, UNC93B1, FBXW4, PEF1, CENPN, NUTF2, EXOSC2, TFDP1, ZNF100, LARGE2, MRPL3, NIPSNAP2, ELOVL6, SLC18B1, ZFP91, NANOS3, ARAF, SLC3A2, ZNF146, UBE2K,
CSE1L, TUFM, CDT1, MRGBP, TFR2, ALPK2, SEC61A1, UHRF1, ALKBH4, CRLS1, SMARCB1, VPS51, RBX1, PTGES3, MAP3K6, B3GALNT1, NAT10, XYLB, PMM2, TNFRSF10A, RAB27A, RRP12, METTL4, NSD2, MSL1,
FLII, XBP1, HNRNPA0, NDUFAF6, POLR1D, SORBS3, UGDH, IMP4, PLOD3, VBP1, GSTO2, ZNF219, CAPRIN1, SMIM11, NFYB, ACIN1, ST7L, LMNB1, TMPO, ISOC1, SZRD1, OTUD4, U2AF1, ATXN2L, NARS1,
TMEM203, LTV1, TSPAN14, PRMT1, CAPN2, CDK1, SRP72, PHKA1, MARCKS, PTPN2, ADCY8, RBM5, EEF2KMT, FAAP100, SMARCE1, E2F1, PCDH7, UBA5, DMTN, MEX3C, KBTBD11, GRK2, KHDRBS1, NPEPL1, ZCCHC10,
CUL1, GTF2H3, RAB8B, RBMX, CMTM7, FERMT1, RNASEH2B, ZBTB24, SSH1, USP45, WDR6, CSNK1E, MGAT4B, EPDR1, MIS18A, CLN6, TRAF3, GCFC2, ATIC, MROH6, TULP3, EFHD2, DBN1, ZNF114, ATAD3A,
PUF60, KIRREL1, ABL1, MRPS26, NETO2, PRKX, HYPK
